# Genes Up-Regulated Upon Heat Shock In Quadriceps Of Hsf1 KO Mice GSE95602

Organism: Mus musculus
Source: Enrichr library HDSigDB Mouse 2021
Set type: gene signatures collected for Huntington's disease research
Resource: https://www.hdinhd.org/

Genes (32):
- Abcc2 (ATP-binding cassette, sub-family C member 2)
- Adam2 (a disintegrin and metallopeptidase domain 2)
- Adamts15 (ADAM metallopeptidase with thrombospondin type 1 motif 15)
- Adra1d (adrenergic receptor, alpha 1d)
- Apoa4 (apolipoprotein A-IV)
- Ccdc110 (coiled-coil domain containing 110)
- Ccl5 (C-C motif chemokine ligand 5)
- Cldn2 (claudin 2)
- Cyp11a1 (cytochrome P450, family 11, subfamily a, polypeptide 1)
- Edn2 (endothelin 2)
- Epha5 (Eph receptor A5)
- Fgf21 (fibroblast growth factor 21)
- Fosl1 (fos-like antigen 1)
- Gfi1 (growth factor independent 1 transcription repressor)
- Il1r1 (interleukin 1 receptor, type I)
- Kcng1 (potassium voltage-gated channel, subfamily G, member 1)
- Mcf2l (mcf.2 transforming sequence-like)
- Mybphl (myosin binding protein H-like)
- Nudt18 (nudix hydrolase 18)
- Ovol1 (ovo like zinc finger 1)
- Pde4d (phosphodiesterase 4D, cAMP specific)
- Pla2g3 (phospholipase A2, group III)
- Pomc (pro-opiomelanocortin-alpha)
- Rtl1 (retrotransposon Gaglike 1)
- Slc10a6 (solute carrier family 10 (sodium/bile acid cotransporter family), member 6)
- Slc7a8 (solute carrier family 7 (cationic amino acid transporter, y+ system), member 8)
- Slitrk4 (SLIT and NTRK-like family, member 4)
- Sphk2 (sphingosine kinase 2)
- Tmem252 (transmembrane protein 252)
- Tmem59l (transmembrane protein 59-like)
- Usp54 (ubiquitin specific peptidase 54)
- Zic3 (zinc finger protein of the cerebellum 3)

Study: GSE95602
